Organism: Homo sapiens
Source: Harmonizome dataset LINCS L1000 CMAP CRISPR Knockout Consensus Signatures
Set type: gene perturbation
Association: gene-gene associations by differential expression of gene A following perturbation of gene B
Measurement: gene expression by L1000 assay

Increased expression (250):
S100A8, CFI, SERPINA3, S100A7, BPHL, PPBP, PITX3, NRN1, ELOVL2, TUBB2A, ACTG2, CD59, S100A9, PRKAR2B, RGS4, SPP1, BAX, SLC12A2, PCCA, MARCKS, AKAP12, AHNAK, BCHE, SSR1, LRP4,
NSG1, ALDH5A1, BAG3, TNFSF10, DDX11, FASN, SYBU, GLDC, NCALD, NDRG2, FABP4, CXCL8, DMAC2L, DNAJC7, C7, THAP11, NPIPB3, ADAM10, CXCL12, BAMBI, CDH3, DLST, TIMP4, SLPI, DNM1L,
BST2, CLIC5, PF4, KRT2, SMAD3, FABP7, TMED9, AQP3, SORBS1, PDIA3, DDR2, PDGFA, SERPINB4, STOM, TMEM255A, SFRP1, GPD1L, CD36, EDN3, GUCY2C, PALMD, MEX3D, HAL, PLAT, CTSB,
NPY1R, PTPRZ1, LMNB1, PHLDA1, TTYH1, NQO2, PSMB8, PLP1, THBS1, LYVE1, TRAM1, NCAM1, RPP40, BCAT1, FGFR1, NES, PWP1, ALB, HPGD, LORICRIN, CAST, RAD23B, MEIS1, MDK, KLHDC8A,
PLK1, IGFBP2, NEAT1, RPS4Y1, PDAP1, RELN, SOBP, GMDS, CAV1, KCTD12, HNRNPA0, CRIP2, UCHL1, S100B, GOLT1B, LRRC17, MYH11, GPR37, ADD3, F3, SRGN, BBOX1, RUBCNL, SOX10, HOMER2,
PCCB, LTA4H, KLHL9, MEF2C, BMP7, NBN, LYRM4, GGH, PSMB9, PRUNE2, PLA2G2A, NFIB, HLA-DOB, GLUL, TFPI, FABP1, ANXA2P2, TUBB2B, RNASE2, NUDT9, SINHCAF, CASP1, ARID4A, ADGRL2, PTGER3,
HEY2, ACTA2, GAS1, ZIC1, RANBP9, MCUR1, GATM, DHCR7, TYRP1, FADS1, RNH1, GANAB, TM4SF1, POLE3, OPHN1, FZD3, HLA-B, PEG3, PDE4B, CD93, PRPF4, SCRG1, LYPD1, GATAD2A, MKNK2,
ERAP2, F12, GBP2, EMX2, CDC25B, SEC14L1, BOP1, GATC, PCK1, DRC9, HS3ST1, AP1S1, ANXA2, KYNU, ITIH2, LANCL2, STEAP1B, DHCR24, CCN2, SERPINB3, MCL1, AZIN1, MBOAT7, MRS2, NDC1,
NRXN3, NETO2, ACSBG1, IPO7, IKBKE, SERPINA5, LGALS3, ERP29, SERPINB9, PSIP1, HP, ANK3, CEMIP, MIA, DPYSL3, TDO2, SRPK1, NEDD9, NPM1, PRPF19, UTRN, SLC6A14, POLE2, FAR2, SEL1L3,
RNASET2, HLA-C, SRPX, NR2F6, CA6, ITGB3, DDOST, BTN3A1, KRT1, SLC1A1, ALPL, IFITM2, GREB1, TAPBP, ARHGAP32, GPM6A, MIPEP, DCTN4, ITGA10, HLA-E, DPYD, ALDH3B2, MRPL42, PAFAH1B3, JPT1

Decreased expression (248):
GUCY1A1 PCNA SPINT2 PHACTR2 COL11A1 LUM TPSAB1 MFAP5 SMAD7 KLHL21 FTH1 SIK1 ACKR3 CXCL9 CEACAM6 TOB1 WIPF1 MXRA5 FBLN1 CXCL10 ARID4B NXN LRRC15 TBX3 TIMP3
SLC7A5 NUPR1 VAMP8 COX7A1 COL5A1 SH3BP4 PFKP MET CHAC1 CDH1 TMEM176B COMP GLS DDIT3 MAP7 CCP110 S100A4 ANXA3 PLAGL1 CDA PTER DAAM2 FOXF2 KRT19 FSTL3
DSP EDNRA H1-0 MMP2 NIT1 COBLL1 AOC1 KCNK3 DEGS1 ATP2A3 MED13 SLC12A7 RGS16 BIK STAG2 GADD45A NKX3-1 MTRR CXCL11 BASP1 GATA3 AGR2 CD40 GREM1 TUBB6
TENT4A SOWAHC TAX1BP3 DRAP1 GRB10 UCP2 PDGFC MFAP4 CAPG PMP22 ATF3 LAMC2 DCK TNFAIP6 HSPA1A SLC6A8 WASL SMPDL3A CRISPLD2 TVP23B TMEM176A PLPP3 ITGAE SOCS1 ELF4
PDCD6 IGFBP6 PCF11 RBPMS EPCAM SOX9 CDKN2AIP GATA2 QPCT SNAI2 NBL1 NPY LIMCH1 MT1M COL7A1 SFTPB RBM47 MBL2 GALE ZNF395 CAMK2N1 PALLD ZBED2 SCG5 JUNB
CPB1 FXYD5 STC2 ERBIN BCL7B CANT1 SRC NDRG1 HMG20B TGIF1 ABHD3 STAM GALNT3 FOXF1 PGF GSTP1 PCP4 DDX42 NOTCH1 ITGBL1 GPRC5A CTSK SHTN1 PPFIA1 FIS1
MN1 OLFML2B CRIP1 SLC3A2 EPB41L3 ZEB2 TRIB3 SLC7A8 CHN1 NFATC1 SPINT1 NRIP1 CYP1B1 DSE SEPTIN11 KLF5 LAMB3 GADD45B CPA3 KIN ATP2C1 SLC2A1 ARG2 PDE1A ARHGEF12
PCDH17 BZW1 TFAP2A MYO1D COL16A1 SOCS2 CREB1 AIMP1 PENK NFE2L2 COX17 KMT5B TMEM131 RSAD2 CCN3 KRT7 PTP4A2 UBL3 CLEC3B EXOC3 RIT1 TRAF3IP2 BTG3 EIF4G1 WTAP
SERTAD2 SIRT1 MIR22HG GLUD1 KLF10 FOLR1 ITPK1 CNPY3 SFTPA2 TCTA MAN2A1 BMP2 CDCP1 SEC24A PPP1R15A LSR ADIRF ASPA JUP C11orf24 SPINK2 ING2 GALNT7 NOSIP FASTKD3
FKBP4 PHGDH FAM117A HTATIP2 DENND5A STK26 FBLN2 ACTC1 SFN FIP1L1 TCEAL9 GSTO1 BCOR ZFP36L2 PDE4DIP ZFP36 RBX1 NSFL1C ELN RNF6 RYBP ZBED1 LGALS8

Set: MINK1
misshapen-like kinase 1. This gene encodes a serine/threonine kinase belonging to the germinal center kinase (GCK) family. The protein is structurally similar to the kinases that are related to NIK and may belong to a distinct subfamily of NIK-related kinases within the GCK family. Studies of the mouse homolog indicate an up-regulation of expression in the course of postnatal mouse cerebral development and activation of the cJun N-terminal kinase (JNK) and the p38 pathways. Alternative splicing occurs at this locus and four transcript variants encoding distinct isoforms have been identified. [provided by RefSeq, Jul 2008] (NCBI Entrez Gene Database, 50488)
Link: https://ncbi.nlm.nih.gov/gene/50488
